Perturbation Ogt-Tet1 Interaction Embryonic GSE109540 1
Mus musculus, Enrichr library RNAseq Automatic GEO Signatures Mouse

Study: GSE109540
Set type: genes differentially expressed between conditions of a GEO RNA-seq study

Up-regulated or higher (250):
2310030G06Rik, Aard, Acbd4, Acot7, Actg1, Actn4, Adamts14, Adgrb1, Adgrg6, Ahnak, AI464131, Ajuba, Amotl2, Amt, Ankrd13a, Hap1, Arhgap8, Aspg, Ass1, Atf4, Atf5, Atp2a3, Bahcc1, Baiap2, Bbs2,
Bbx, BC017158, Bcam, Bcl2l1, Begain, Bex1, C1qtnf9, Cacna1c, Camta1, Capn2, Cavin1, Ccnd2, Ccnd3, Cdh3, Ceacam1, Celf4, Celf5, Chtf18, Cisd3, Cited2, Ckap4, Clic4, Clmb, Cmtm7, Cnot12,
Cntfr, Col1a1, Crybg2, Ctnna1, Cyria, Dbn1, Dctd, Ddah1, Dgkk, Dhcr7, Dhrsx, Dmtn, Dpysl4, Dsg2, Ecsit, Elavl3, Elob, Elovl1, Emp1, Emp2, Ep400, Epcam, Ets2, F2r, Fbxl16,
Fgf1, Fignl2, Fkbp10, Flnb, Fosl2, Foxd3, Fxyd6, Gbx2, Gjb5, Gm12715, GM20721, Gm28845, Gng13, Golm1, Gpr4, Gprc5c, Gpt2, Grhl2, Hck, Hsd17b14, Hspb1, Htra1, Idh2, Ids, Ift70a2,
Igsf21, Inf2, Inhbe, Irak3, Islr2, Itgb3, Jam2, Jup, Kank2, Kcnip3, Kdelr3, Kif26a, Klf5, Klhl22, Klk11, Krt17, Krt42, Lad1, Lamc1, Lamc2, Lamp1, Laptm5, Lefty1, Lefty2, Lims2,
Lmna, Sap25, Lrrc8d, Ltbp4, Mad1l1, Mapt, Marcksl1, Mboat7, Mdga1, Metrn, Miip, Mme, Mpzl2, Mras, Msln, Mt1, Mt2, Mtcl2, Mybl2, Myl4, Myo1c, Nab2, Ncam1, Nedd4l, Neurog3,
Niban1, Nicn1, Nlrc3, Nos3, Npepl1, Nuak1, Odad4, Ooep, P3h4, Palm3, Pcolce, Pcolce2, Pdlim7, Pdzd2, Peg10, Perp, Phf19, Phgdh, Plagl1, Plaur, Plcd3, Plpp2, Pnma5, Polr3g, Pou4f2,
Ppm1n, Ppp1r13b, Ppp1r9a, Prdm2, Prkn, Pwwp2b, Pycr3, Rab11fip5, Rab31, Rbms1, Rel, Repin1, Rhoa, Rnpep, Rpusd1, S100a6, Cabp1, Sack1h, Sarm1, Satb1, Satb2, Scarb2, Scd2, Septin1, Serpinb6c,
Serping1, Sfxn3, Sgce, Sgpp1, Sh3d19, Sh3pxd2a, Sh3rf2, Shc1, Shmt2, Sirt2, Slc13a5, Slc1a5, Slc2a1, Slc39a4, Slc46a1, Slc6a8, Slc7a1, Smad7, Sorbs3, Sox1, Sox7, Spata31d1a, Spata31d1b, Sptlc2, Steap2,
Sulf1, Susd2, Tacc2, Tagln2, Tbc1d13, Tcl1, Tenm4, Tgm1, Tgm2, Tle5, TMEM28, Vasp, Vgll4, Whrn, Wwc2, Wwtr1, Xaf1, Zbtb32, Zbtb7c, Zc3h12a, Zc3hav1l, Zcchc2, Zfp185, Zfp423, Zfp516

Down-regulated or lower (250):
Slc23a4, Bcor, Dtna, Ppdpf, Sema4d, Ampd3, Sptbn2, Dnajc6, Adam19, Lgals9, Chd3, Mpp1, Acot2, Trh, Socs2, Gldc, Jade2, Aoah, 6820431F20Rik, Spint1, Urgcp, Brpf3, Ptpn3, Phf11d, Gm21769,
Sesn3, Zic2, Tsnax, Sdc1, Gm28661, Epha4, Atp8a1, Zswim1, Manba, Fn1, Pign, Myh9, Tpd52, GM21962, Slfn9, A2m, Npy, Tpk1, Gpbp1l1, Ddr2, Ttn, Syk, Ephx2, Mreg, Nhs,
Ptp4a3, Alg13, Gm17131, Tuba3a, Wdr62, Oas1a, Usp28, Srgap3, Spp1, Tjp2, Aebp2, Atp1a3, Prkci, Tmem231, Cnpy1, Ttll6, Sord, Ldhb, Rtel1, Spock2, Sox15, Galnt6, Tmed2b, Nrp2, Slit2,
Bmf, Rhob, Myo10, Sox13, Prps1, Klf6, Jak3, Atp2b4, Ift80, Resf1, Rsph4a, Eme2, Ino80, Cacng4, Klf7, Rragd, Rnf213, Gpc4, Glis3, Gm14412, Dnmt3a, Fscn1, Cgnl1, Gm43498, Jpt2,
Plch1, Lrrc15, Camkv, Cyyr1, Tshz3, Efnb2, Calb2, Vcan, Tuba1a, AC132444.6, Slc25a20, Ak1, Igsf10, Lck, Lmo7, Igf2bp2, Ak4, Cacna2d2, Aldh3a1, Cotl1, Cdh2, Bcl2l14, Sall4, Uchl1, Rex2,
Gm45038, Limch1, Zfp697, Trub2, GM17615, Tfap2c, Utrn, Slc38a4, Gm42857, Sfmbt2, Enpp3, Gpr19, Clca3b, Mobp, Id3, Gm9742, Fhl1, Abcg1, Hesx1, Cd276, Hdac6, Gm17132, Alpl, Pdzd4, Rab3il1,
Ticrr, Slc11a1, Ndufb11b, Ckb, Sms, Cdhr1, Grin1, Pnpla8, Gpx1, Acp6, Ndrg4, Kdm3a, Zic5, Tnik, a, Laptm4b, Sdc4, Serpine1, Abcc4, Hip1, Crip1, Slc12a7, Peg3, Inpp5d, Anxa6,
Grhl3, Arhgef26, Gm42927, Pim2, AC182748.3, Liph, Reg2, Klf2, Snrpn, Sema4b, Rap1gds1, Pgbd5, Znfx1, Lpar4, Srms, Mid1, Khdc3, Ifitm1, Selenop, Fam167a, Kdm5b, Hspb8, Parm1, Cd24a, Prps2,
Cd2, D630023F18Rik, Kit, Setbp1, A630073D07Rik, Phaf1, Glod5, Ms4a6d, Zc3hav1, Gm42669, Gm44715, Zp3, Rigi, Acer2, Otx2, Elmo1, Efs, St6gal1, Prdx6, Atg13, Sash1, Stmn2, Calcoco2, Slc30a2, Cdo1,
Vim, Mcf2, Camk2b, Gm38393, Yes1, Nptx2, Kat7, Ppfibp2, Vmn2r55, Sh3gl3, Fam117a, Rasgrp2, Gpc3, Slc29a1, Upp1, Klf12, Aoc3, Zfyve1, Tlnrd1, Sycp1, Syngap1, C77370, Dock5, Ctc1, Tead1
